# CPC001 HA1E 6H-tws119-10.0

Organism: Homo sapiens
Source: Enrichr library LINCS L1000 Chem Pert
Set type: genes differentially expressed after treatment with a drug or compound
Resource: https://clue.io/

Up-regulated or higher (69):
ZWILCH, FZD9, NRP1, CYTH1, EID1, HUS1, APOBEC3A, PRNP, P2RY2, CPSF7, GRM8, HOXD3, PGAM1, ARHGEF6, OGT, CMAS, EPS15, TG, INPP5B, NPAS2, PRMT8, DDX27, INVS, DCAF11, HNRNPDL,
RETREG2, CCND2, NTRK1, DRD1, NR4A3, CYP2W1, PDE4DIP, ERG28, PPP1CA, DPT, ITFG2, ADAP1, PHC1, TGFBR2, IL6ST, AURKA, CCNC, KDM4C, ADH5, CYP1A2, AGGF1, DICER1, ANKRD2, NPM1, ZSCAN2,
IL16, HSPG2, TADA3, KRT31, THRA, AKAP13, ADRA1A, RARB, ZKSCAN4, ZSWIM1, EHD2, NPM3, BTF3P11, CENPN, HUNK, RNF34, ZSCAN5A, MAGI1, SYNRG

Down-regulated or lower (111):
- ATP2C1 (ATPase secretory pathway Ca2+ transporting 1)
- BNC2 (basonuclin zinc finger protein 2)
- BLVRB (biliverdin reductase B)
- GYS1 (glycogen synthase 1)
- ATXN2L (ataxin 2 like)
- BCLAF1 (BCL2 associated transcription factor 1)
- CACNB1 (calcium voltage-gated channel auxiliary subunit beta 1)
- CCL5 (C-C motif chemokine ligand 5)
- LAMP5 (lysosome associated membrane protein 5)
- GJB3 (gap junction protein beta 3)
- NOTCH1 (notch receptor 1)
- HOMER2 (homer scaffold protein 2)
- AMACR (alpha-methylacyl-CoA racemase)
- PTPN1 (protein tyrosine phosphatase non-receptor type 1)
- XBP1 (X-box binding protein 1)
- CCR9 (C-C motif chemokine receptor 9)
- PTPN21 (protein tyrosine phosphatase non-receptor type 21)
- EIF4E2 (eukaryotic translation initiation factor 4E family member 2)
- LYRM1 (LYR motif containing 1)
- REX1BD (required for excision 1-B domain containing)
- TSPAN3 (tetraspanin 3)
- ATP5MJ (ATP synthase membrane subunit j)
- CNPY2 (canopy FGF signaling regulator 2)
- EHMT1 (euchromatic histone lysine methyltransferase 1)
- RGS10 (regulator of G protein signaling 10)
- BTN2A2 (butyrophilin subfamily 2 member A2)
- AAGAB (alpha and gamma adaptin binding protein)
- DDR1 (discoidin domain receptor tyrosine kinase 1)
- AMDHD2 (amidohydrolase domain containing 2)
- GABRR2 (gamma-aminobutyric acid type A receptor subunit rho2)
- DOCK5 (dedicator of cytokinesis 5)
- RGS2 (regulator of G protein signaling 2)
- CACNG5 (calcium voltage-gated channel auxiliary subunit gamma 5)
- CARMIL1 (capping protein regulator and myosin 1 linker 1)
- ABCA6 (ATP binding cassette subfamily A member 6)
- NOSIP (nitric oxide synthase interacting protein)
- PRCP (prolylcarboxypeptidase)
- FAM149B1 (family with sequence similarity 149 member B1)
- ARHGAP25 (Rho GTPase activating protein 25)
- SMNDC1 (survival motor neuron domain containing 1)
- CLDN7 (claudin 7)
- CYP2A7 (cytochrome P450 family 2 subfamily A member 7)
- DRAM1 (DNA damage regulated autophagy modulator 1)
- HSPG2 (heparan sulfate proteoglycan 2)
- FMO2 (flavin containing dimethylaniline monoxygenase 2)
- C2 (complement C2)
- CCDC59 (coiled-coil domain containing 59)
- ARL4C (ARF like GTPase 4C)
- CPNE3 (copine 3)
- CEP131 (centrosomal protein 131)
- CALM1 (calmodulin 1)
- UBQLN2 (ubiquilin 2)
- ABHD6 (abhydrolase domain containing 6, acylglycerol lipase)
- ATP11A (ATPase phospholipid transporting 11A)
- ABCA5 (ATP binding cassette subfamily A member 5)
- ALDH18A1 (aldehyde dehydrogenase 18 family member A1)
- HLF (HLF transcription factor, PAR bZIP family member)
- BLOC1S1 (biogenesis of lysosomal organelles complex 1 subunit 1)
- KIF5C (kinesin family member 5C)
- AOX1 (aldehyde oxidase 1)
- MTCL1 (microtubule crosslinking factor 1)
- CEP97 (centrosomal protein 97)
- BHLHE40 (basic helix-loop-helix family member e40)
- ANKRA2 (ankyrin repeat family A member 2)
- WNT6 (Wnt family member 6)
- CWC25 (CWC25 spliceosome associated protein)
- LDB3 (LIM domain binding 3)
- HLTF (helicase like transcription factor)
- CITED2 (Cbp/p300 interacting transactivator with ED-rich tail 2)
- AICDA (activation induced cytidine deaminase)
- CHD8 (chromodomain helicase DNA binding protein 8)
- GTF2E2 (general transcription factor IIE subunit 2)
- CACNG4 (calcium voltage-gated channel auxiliary subunit gamma 4)
- ACYP2 (acylphosphatase 2)
- PPP2R5D (protein phosphatase 2 regulatory subunit B'delta)
- HNRNPH2 (heterogeneous nuclear ribonucleoprotein H2)
- CLN8 (CLN8 transmembrane ER and ERGIC protein)
- PSMD9 (proteasome 26S subunit, non-ATPase 9)
- ADAMTS7 (ADAM metallopeptidase with thrombospondin type 1 motif 7)
- SH3BP5 (SH3 domain binding protein 5)
- BCR (BCR activator of RhoGEF and GTPase)
- BIN1 (bridging integrator 1)
- GJA5 (gap junction protein alpha 5)
- FN1 (fibronectin 1)
- HESX1 (HESX homeobox 1)
- ACSBG1 (acyl-CoA synthetase bubblegum family member 1)
- EIF2S2 (eukaryotic translation initiation factor 2 subunit beta)
- ANXA11 (annexin A11)
- C11orf71 (chromosome 11 open reading frame 71)
- BID (BH3 interacting domain death agonist)
- SYK (spleen associated tyrosine kinase)
- AQP1 (aquaporin 1 (Colton blood group))
- TWF2 (twinfilin actin binding protein 2)
- ASIC2 (acid sensing ion channel subunit 2)
- DKK3 (dickkopf Wnt signaling pathway inhibitor 3)
- ATF4 (activating transcription factor 4)
- AKR1B1 (aldo-keto reductase family 1 member B)
- FGF5 (fibroblast growth factor 5)
- ARRB2 (arrestin beta 2)
- CDC40 (cell division cycle 40)
- JPT2 (Jupiter microtubule associated homolog 2)
- DCHS1 (dachsous cadherin-related 1)
- HLA-DOA (major histocompatibility complex, class II, DO alpha)
- ALDH1B1 (aldehyde dehydrogenase 1 family member B1)
- TCERG1 (transcription elongation regulator 1)
- AP1M2 (adaptor related protein complex 1 subunit mu 2)
- BBIP1 (BBSome interacting protein 1)
- CEP83 (centrosomal protein 83)
- H2BC8 (H2B clustered histone 8)
- HNRNPAB (heterogeneous nuclear ribonucleoprotein A/B)
- DNAJB4 (DnaJ heat shock protein family (Hsp40) member B4)
